AF-67-LZ82_0.01uM
Homo sapiens, Harmonizome dataset NIBR DRUG-seq U2OS MoA Box Gene Expression Profiles

Dose=0.01uM, 5-(2,6-Dimorpholin-4-ylpyrimidin-4-yl)pyrimidine-2,4-diamine, Phosphatidylinositol 3-Kinase alpha (PI3Kalpha) Inhibitors targeting PIK3CA (Novartis, 59507839)

Link: https://pubchem.ncbi.nlm.nih.gov/compound/59507839
Set type: drug perturbation
Association: gene-drug perturbation associations by differential expression of gene following drug perturbation
Measurement: gene expression by RNA-seq

Increased expression (53):
- RPL37A (ribosomal protein L37a)
- FAU (FAU ubiquitin like and ribosomal protein S30 fusion)
- RPS14 (ribosomal protein S14)
- CCT7 (chaperonin containing TCP1 subunit 7)
- RPL38 (ribosomal protein L38)
- RPS29 (ribosomal protein S29)
- RPLP2 (ribosomal protein lateral stalk subunit P2)
- NDUFA11 (NADH:ubiquinone oxidoreductase subunit A11)
- ROMO1 (reactive oxygen species modulator 1)
- RPS15 (ribosomal protein S15)
- RPL18A (ribosomal protein L18a)
- COX8A (cytochrome c oxidase subunit 8A)
- RPL18 (ribosomal protein L18)
- MYL12B (myosin light chain 12B)
- UBA52 (ubiquitin A-52 residue ribosomal protein fusion product 1)
- GSTP1 (glutathione S-transferase pi 1)
- RPS27 (ribosomal protein S27)
- MT1E (metallothionein 1E)
- RPLP1 (ribosomal protein lateral stalk subunit P1)
- UBC (ubiquitin C)
- NDUFB10 (NADH:ubiquinone oxidoreductase subunit B10)
- MRPL52 (mitochondrial ribosomal protein L52)
- COX6B1 (cytochrome c oxidase subunit 6B1)
- SNRPD2 (small nuclear ribonucleoprotein D2 polypeptide)
- PSMB6 (proteasome 20S subunit beta 6)
- MLF2 (myeloid leukemia factor 2)
- C19orf33 (chromosome 19 open reading frame 33)
- S100A2 (S100 calcium binding protein A2)
- RPS5 (ribosomal protein S5)
- POLR2L (RNA polymerase II, I and III subunit L)
- UQCR11 (ubiquinol-cytochrome c reductase, complex III subunit XI)
- RPL28 (ribosomal protein L28)
- NDUFA9 (NADH:ubiquinone oxidoreductase subunit A9)
- TIMP1 (TIMP metallopeptidase inhibitor 1)
- RPL35A (ribosomal protein L35a)
- LGALS1 (galectin 1)
- TAGLN (transgelin)
- NME1 (NME/NM23 nucleoside diphosphate kinase 1)
- RPS7 (ribosomal protein S7)
- HSP90AB1 (heat shock protein 90 alpha family class B member 1)
- PSMB3 (proteasome 20S subunit beta 3)
- ATOX1 (antioxidant 1 copper chaperone)
- HSPB1 (heat shock protein family B (small) member 1)
- RPS16 (ribosomal protein S16)
- CCNB1 (cyclin B1)
- MYDGF (myeloid derived growth factor)
- GLS2 (glutaminase 2)
- ZNRD2 (zinc ribbon domain containing 2)
- NDUFA13 (NADH:ubiquinone oxidoreductase subunit A13)
- HDGF (heparin binding growth factor)
- DTYMK (deoxythymidylate kinase)
- COX5B (cytochrome c oxidase subunit 5B)
- SNRPB (small nuclear ribonucleoprotein polypeptides B and B1)

Decreased expression (22):
- PKM (pyruvate kinase M1/2)
- ACTG1 (actin gamma 1)
- MCM3 (minichromosome maintenance complex component 3)
- ARF6 (ARF GTPase 6)
- DHRS2 (dehydrogenase/reductase 2)
- NONO (non-POU domain containing octamer binding)
- PPM1G (protein phosphatase, Mg2+/Mn2+ dependent 1G)
- SPG21 (SPG21 abhydrolase domain containing, maspardin)
- POTEF (POTE ankyrin domain family member F)
- SPPL2A (signal peptide peptidase like 2A)
- CCN2 (cellular communication network factor 2)
- TLN1 (talin 1)
- DNMT1 (DNA methyltransferase 1)
- NFKBIA (NFKB inhibitor alpha)
- LAMTOR5 (late endosomal/lysosomal adaptor, MAPK and MTOR activator 5)
- NPC2 (NPC intracellular cholesterol transporter 2)
- EIF4A2 (eukaryotic translation initiation factor 4A2)
- CPA4 (carboxypeptidase A4)
- INTS9 (integrator complex subunit 9)
- EIF3B (eukaryotic translation initiation factor 3 subunit B)
- CRLF3 (cytokine receptor like factor 3)
- HNRNPM (heterogeneous nuclear ribonucleoprotein M)
